Gene set: CPC006 A375 24H-ski ii-40.0
Species: Homo sapiens
Database: Enrichr library LINCS L1000 Chem Pert
Set type: genes differentially expressed after treatment with a drug or compound
Resource: https://clue.io/

Up-regulated or higher (107):
CEP97, GRIK1, SMC1A, IGHM, ANGPT2, RTN3, JUN, AKT1, ALG12, MRM2, SLC29A1, CCL25, SYNGR3, DDX31, HNRNPH3, ITGA4, TAPBPL, EXOSC4, GRM4, SERPINB13, ERLIN1, TATDN2, MNAT1, CLN3, NTRK2,
BUB1, STK38, DAPK1, KLHL27, FBXO9, APEH, CDHR1, ASRGL1, NR0B1, AMDHD2, PLA2G2E, RPAIN, C2CD5, CARD10, APOE, MPP3, CPD, INF2, ENDOU, MBNL2, NABP1, EPN2, ARFGAP1, TDRD3, EN2,
CEP76, GAR1, EEF1E1, CDKN2D, DTNA, CYP2E1, NPRL3, PLS1, JPT2, ARG1, GOLGA2, TANC2, ITGB1BP1, PTK2B, ARHGAP33, ATP11B, GGCX, CDH3, SPINK2, PPP1R14B, NPM1, SASH3, ATG5, ATF1, DTL,
PPP3R1, CHN2, ANXA2P1, PRKAG2, IFT122, THAP11, YME1L1, IPPK, DNM1L, FBXO11, MAGOHB, DHX9, TALDO1, ARHGAP35, STIMATE, LAMC3, PLSCR2, TCP11L1, CHAC1, HAVCR1, HSPA13, CCDC144A, PKP3, CGGBP1, ENTREP3,
PLCE1, CAPRIN1, C5, TXNRD1, ULK2, SOS2, TCP10L3

Down-regulated or lower (47):
- ABHD2 (abhydrolase domain containing 2, acylglycerol lipase)
- ACKR4 (atypical chemokine receptor 4)
- ADRB3 (adrenoceptor beta 3)
- AP1M2 (adaptor related protein complex 1 subunit mu 2)
- ARFIP1 (ARF interacting protein 1)
- ARHGAP25 (Rho GTPase activating protein 25)
- ARHGEF2 (Rho/Rac guanine nucleotide exchange factor 2)
- ATP5MJ (ATP synthase membrane subunit j)
- BGN (biglycan)
- CALCB (calcitonin related polypeptide beta)
- CALML4 (calmodulin like 4)
- CAPNS1 (calpain small subunit 1)
- CAPRIN2 (caprin family member 2)
- CCL18 (C-C motif chemokine ligand 18)
- CCL22 (C-C motif chemokine ligand 22)
- CDC123 (cell division cycle 123)
- CDC14A (cell division cycle 14A)
- CDC14B (cell division cycle 14B)
- CEP135 (centrosomal protein 135)
- CETP (cholesteryl ester transfer protein)
- CIB2 (calcium and integrin binding family member 2)
- CNPY2 (canopy FGF signaling regulator 2)
- COL10A1 (collagen type X alpha 1 chain)
- COL16A1 (collagen type XVI alpha 1 chain)
- DDX3Y (DEAD-box helicase 3 Y-linked)
- E2F1 (E2F transcription factor 1)
- FERMT2 (FERM domain containing kindlin 2)
- HFE (homeostatic iron regulator)
- HMG20B (high mobility group 20B)
- KIFBP (kinesin family binding protein)
- L1CAM (L1 cell adhesion molecule)
- L1TD1 (LINE1 type transposase domain containing 1)
- MAPKAPK5 (MAPK activated protein kinase 5)
- MELK (maternal embryonic leucine zipper kinase)
- NALF2 (NALCN channel auxiliary factor 2)
- NOP14-AS1 (NOP14 antisense RNA 1)
- NTRK2 (neurotrophic receptor tyrosine kinase 2)
- OXCT1 (3-oxoacid CoA-transferase 1)
- PIGB (phosphatidylinositol glycan anchor biosynthesis class B)
- PLEKHJ1 (pleckstrin homology domain containing J1)
- PUM2 (pumilio RNA binding family member 2)
- RPN1 (ribophorin I)
- SATB1 (SATB homeobox 1)
- SLC25A16 (solute carrier family 25 member 16)
- SPR (sepiapterin reductase)
- STAT5B (signal transducer and activator of transcription 5B)
- TMEM230 (transmembrane protein 230)
